Organism: Homo sapiens
Source: ChEA3 benchmark signatures
Content: genes that go down after a single transcription factor is knocked out, knocked down or overexpressed (GEO study)

Genes (305):
ACADVL, ACLY, ACSL4, ACTN4, ADAM12, AFAP1, AHNAK, ALCAM, AMD1, ANP32E, ANTXR1, ARHGEF10, ARHGEF2, ASPM, ATAD2, ATF4, ATP1A1, AURKA, B4GALT1, BCAP31, BUB1, CALD1, CANX, CAV1, CBX5,
CBX6, CCAR2, CCNA1, CCNA2, CCNB1, CD109, CDC20, CDC25B, CDC42SE1, CDC50A, CDCA2, CDCP1, CDH11, CELF1, CENPE, CENPF, CIZ1, CKAP2, CKAP5, CNN3, COL12A1, COPS8, CORO1C, CRTAP, CSE1L,
CTDSP2, CTNNAL1, CTNND1, CTSC, CTSL, CXCL1, CYB5R3, DDX17, DDX21, DFFA, DHCR24, DHFR, DLG5, DNMT1, DOCK5, DPYSL2, DST, DYNC1H1, DYNC2I2, ECT2, EEF1A1, EEF2, EFCAB14, EIF2AK2, EIF5,
ENSA, ENTPD6, EPAS1, ERGIC1, ETS1, EWSR1, EXT1, EXTL3, FADS1, FADS2, FANCI, FAT1, FDFT1, FDPS, FKBP1A, FLNA, FOXM1, G3BP1, GLO1, GLUD1, GOLGA4, GOLM1, GPR107, H1-0, H2AZ1,
HDGF, HMGB2, HMGB3, HMGCS1, HMGN2, HMOX1, HNRNPA2B1, HNRNPH1, HNRNPU, HNRNPUL1, HOOK1, HSP90AA1, HUWE1, IARS1, ICAM1, IGFN1, ILF3, INSIG1, IPO5, IPO9, IRAK1, ITGA3, KATNAL1, KIAA1671, KIF11,
KIF14, KIF20A, KIF2C, KIF4A, KIRREL1, KPNA2, KPNB1, LDLR, LMNB1, LMNB2, MACF1, MAP4K4, MARCKSL1, MAZ, MBNL1, MCM3, MCM4, MELK, MET, MICALL1, MKI67, MMP14, MSN, MT-ATP6, MT-CO1,
MT-CO2, MT-CYB, MT-ND1, MT-ND2, MT-ND4, MT-ND5, MT-ND6, MTCL2, MTHFD1, MTHFD2, MYBL2, MYO10, NAMPT, NCAPD2, NCAPG2, NIBAN1, NNMT, NONO, NOTCH2, NPLOC4, NR3C1, NRAS, NRDC, NRP1, NSD2,
NT5DC2, NUCKS1, NUFIP2, NUP210, NUSAP1, OAS3, OGFRL1, OLFML2A, PA2G4, PABIR2, PALM2AKAP2, PARP1, PBK, PBX1, PDLIM5, PDS5B, PGD, PHF19, PKM, PLEC, PLOD1, POGZ, POLR3D, PON2, PPIA,
PRC1, PRKDC, PRLR, PRPS1, PRRC2A, PTMA, PTP4A2, PYGL, RAB27B, RAD21, RBMX, RCC1, RERE, RFX5, RNF145, RPL14, RPL17, RPL3, RPL41, RPL6, RPL9, RPLP0, RPN2, RPS2, RPS7,
RPSA, SACK1D, SACS, SCARB2, SDCBP, SEC16A, SEC61A1, SEPTIN9, SERBP1, SERPINE2, SFPQ, SFRP1, SLAIN2, SLC16A1, SLC22A5, SLC25A21, SLC25A37, SLC25A5, SLC35E2B, SLC39A14, SLC3A2, SLC43A3, SLC7A1, SMC1A, SMC2,
SMC4, SMG1, SOD2, SORBS3, SP1, SPAG5, SPTAN1, SPTBN1, SQLE, SRMS, SRRM2, SYNE2, SZRD1, TACC1, TAGLN2, TFRC, THBS1, THY1, TLE5, TLN1, TMBIM6, TMEM167A, TMPO, TMSB10, TMX3,
TNPO1, TOMM20, TOMM5, TOP2A, TPI1, TPM3, TPM4, TPX2, TRIM44, TRIP12, TUBA1B, TUBA1C, TUBB2A, TUBB4B, TXNRD1, TYMS, TYW3, UBASH3B, UBQLN4, UBR4, UGGT1, UHMK1, VAMP3, WASF2, XPO7,
YARS1, YBX1, YEATS2, ZDHHC5, ZWINT

Experiment: YBX1 SIRNA BT549 HUMAN GSE79586 RNASEQ DOWN
